Gene list: nmf205 Cerebellum Knockout GSE79929
Species: Mus musculus
Database: Enrichr library RNA-Seq Disease Gene and Drug Signatures from GEO
Study: GSE79929
Set type: genes differentially expressed between conditions of a GEO RNA-seq study
Resource: http://www.ncbi.nlm.nih.gov/geo/

Up-regulated or higher (497):
Rpl26, Gprasp1, Serbp1, Zfr, Cdkn1a, Kif1b, Col4a2, Rpsa, Dhx15, Timp2, Hbb-bs, Emc7, Leprotl1, Tnks, Csde1, Arhgef2, Nuak1, Sptbn1, Sars1, Gnb1, Cyb5r1, Tenm1, Kmt2a, Cnp, Usp34,
Rpl7, Nefl, Adar, Nr4a2, Eif4g1, Oga, Eif1, Calb2, Actr2, Tpr, Slc2a1, Fn1, Tnpo1, Nfib, Tax1bp1, Eif4h, Srsf3, Sqstm1, Dock3, Ank3, Ptma, Tle3, Bzw1, Ftl1, Fosl2,
Usp22, Rufy3, Son, Dhx36, Trim28, Atxn7l3b, Disp2, Mars1, Rab6b, Nup62, B4galnt4, Eif5b, Ranbp2, Nfe2l1, Cst3, Set, Nucks1, Rab7, Aldh18a1, Crmp1, Trip12, Slc12a2, Appbp2, Atf6, Bclaf1,
Ankrd11, Tet3, Col4a1, Snrnp200, Psmd2, Cnot1, Tra2b, Rbfox3, Pafah1b1, Hnrnpf, Iars1, Tcea1, Nsg2, Abca1, Ik, Egr1, Smim10l1, Ddit4, Hnrnpul2, Hsp90b1, Trim66, Agap1, Herc2, H3f3b, A830018L16Rik,
H2az1, Slc38a1, Cds2, Cdkn1b, Clu, Vps35, Nol6, Sf3b2, Lmbrd1, Ddx6, Hnrnpd, Lgi2, Prkacb, Ubc, Serinc1, Ctnnb1, Bcat1, Cntnap2, Nf1, Usp9x, Hexb, Hnrnph1, Wnk1, Dnaja2, Cux1,
Setd2, Sfxn5, Crk, Ywhae, Actr10, Prkce, Ube2d3, Kcnj10, Gnas, Zbtb18, Slc4a10, Myh9, Pde4dip, Anp32e, Shmt2, Hectd1, Brwd1, Ntrk2, Safb, Mib1, Mknk1, Copa, Prrc2c, Nckap1, Atp6ap2,
Atf5, Il6st, Etf1, Zfp106, Mrfap1, Ppp3r1, Dhx9, Bcl6, Tomm70a, Afap1l2, Nedd4, Nopchap1, Rab6a, Akap11, Slco1c1, Dusp8, Phgdh, Trank1, mt-Nd5, Papola, Psph, Mapt, Rbbp4, Astn1, Gm29216,
Eef1a1, Vat1l, Tpt1, Usp36, Ipo7, Eps8, Nop58, Arl14ep, Pla2g7, Efr3b, Fbxo11, Dnaja1, Slc7a5, Rac1, Nampt, Aldh1l2, Ssr3, Gfap, Serinc3, Akap9, Celf2, Spin1, Clk1, Gars1, Ppp3ca,
Clcn3, Ywhaz, Rps15a, Cebpg, Tcf4, Eif2s2, Rgs5, Pum2, Eif4g2, Ghitm, Prxl2a, Hnrnpk, Ctsd, Hba-a2, Gdf10, Cacna1g, Zbtb20, Mt1, Mtss2, Ap3d1, Tspyl4, Trim44, Mal, Mtss1, Cars1,
Tsc22d1, Thrap3, Abce1, Ctsb, Supt6, Npm1, Larp1, Chd5, Lonp1, Dlg3, Apc, Cbx5, Atp6v0a1, Atp2b1, Glg1, Ssrp1, Nars1, Igf2, Klhdc10, Hsp90ab1, Eif1ax, Ccnd2, Rab1a, Caprin1, Ddx3y,
Glrb, Ly6e, Chd2, Gsk3b, Scarb2, Rpl3, Ncor1, Ezr, Pcf11, Hivep2, Syncrip, Sel1l, Nbea, Ttr, Slc6a11, Reep6, Hba-a1, Pcm1, Sparcl1, Sf3b3, Slc7a1, Abhd4, Macf1, Mbp, Rad23b,
Glce, Baz1b, Tm9sf2, Rab3c, Cry2, Rcc2, Arpc5l, Sesn2, Tsc22d3, Camsap1, Rpl13a, Gtf2i, Kif5b, Purb, Apoe, Smarca2, Ptpn11, Aqp4, Abhd2, Med13, Ddx42, Tnks2, Selenop, Nipbl, Prpf8,
Tmsb4x, Prpf19, Yars1, Hipk1, Cdc42bpb, Cd81, Eif3c, Map2, Aebp2, Ndrg2, Rack1, Hap1, Slc1a4, Ago2, Mthfd2, Taok1, Hspa4, Pja2, Slc38a2, Slc23a2, Csnk1a1, Ubr4, Slk, Ubqln1, Lin7c,
Ppp1cb, Birc6, Etnk1, Vcp, Plp1, Mobp, Eprs1, Jade1, Smc3, Sec14l1, Map4k4, Rbm39, Ppp2r1a, App, Zyg11b, Pabpc1, Arfgef3, Psat1, Tanc2, Slc3a2, Rab10, Ckap5, Mdn1, Map7d2, Braf,
Eif4g3, Rps8, Eif3a, Myo5a, Picalm, Nfia, Aff4, Fam168b, Atp6v1b2, Sik3, Hspa8, Eef1g, Rps3a1, Zmiz1, Kif5a, Polr2m, Kmt2c, Ddb1, Gpt2, Ywhab, Rpl6, Aars1, Eps15, Ogt, Dynll2,
Asns, Hspa9, Actr3, Vldlr, Trim62, Stc2, Map1b, Pafah1b2, Matr3, Scamp1, Cbx4, Polr2a, Sbno1, Xpot, Ddr2, Enpp2, Cnbp, Clic4, Glul, Anapc1, Dync1h1, Itm2a, Ubb, Rpl4, Kidins220,
Cxcl12, Cpe, Vdac3, Mga, Herpud1, Kmt2d, Ccdc47, Ttyh1, Ubr5, Atp2a2, Cltc, Dst, Atf4, Cabp1, Sparc, Qki, Klf9, Eif5, Impact, L1cam, Mef2a, Tmbim6, Tmem72, Sf3b1, Ep400,
Mafg, Nucleolin, Phf10, Rmnd5a, Morf4l1, Zcchc12, Mapk1, Ywhag, Sipa1l2, Tm9sf3, Trpm3, Morf4l2, Cct7, Fth1, Tmem47, Mat2a, Mycbp2, Prrc2b, Uba1, Vegfa, Wars1, Dennd4a, Pcbp2, Gdi2, Etv5,
Zfp91, Ppp2ca, Tmem106b, Mapk8ip3, Flna, Git1, Sec62, Tars1, Lamp1, Slc1a2, Slc6a9, Gpm6a, Ppp1r15b, Rad21, Clock, Tspan2, Sf1, Fos, Lars1, Slc7a11, Rtn3, Huwe1, Rps2, Hnrnpa3, Rybp,
Eif4a2, Ddx3x, Slc4a4, Hspa5, Zcchc14, Srp54b, Gatad2b, Mbnl2, Atxn2l, Paqr3, Marcks, Slc7a3, Abr, Mtpn, Trim35, Nr4a1, Hnrnpc, Api5, Scd2, Tmx4, Prkar1a, Ncoa1

Down-regulated or lower (498):
6430548M08Rik, Aak1, Abca2, Abcc8, Abhd16a, Ablim1, AC149090, AC152063, Ackr1, Acot7, Adam11, Ca10, Adam22, Adamts10, Adcy1, Adgrb1, Adgrl1, Adora1, Agap2, Agtpbp1, Aifm3, Ak4, Akap7, Aldoa, Als2,
Amph, Ank1, Anxa6, Apba1, Apba2, Apc2, Appl2, Arhgap26, Arhgef3, Arhgef7, Arl5a, Nat8l, Atp11b, Atp13a2, Atp1a1, Atp1a2, Atp1a3, Atp1b1, Atp1b2, Atp2a3, Atp2b2, Atp2b3, Atp2b4, Atp5f1b, Atp6v0c,
Atp6v0e2, Atp6v1g2, Atp9a, Fndc10, Bend6, Bmp1, Boc, Bsn, Btbd3, C1qtnf4, Ca4, Cacna1a, Cacna1e, Cadm3, Cadm4, Cadps2, Calb1, Calm1, Calm3, Caln1, Camk2b, Camk4, Camkk2, Camta1, Camta2,
Ca8, Castor2, Cbln1, Cbln3, Cbx6, Ccdc120, Cdc42bpg, Cdh15, Cdh22, Cdk16, Cend1, Cfl1, Chd9, Chn2, Cited2, Ckb, Ckmt1, Clasp2, Clip3, Clstn1, Clstn3, Cnnm1, Cnpy1, Cnr1, Cntn2,
Cntnap1, Coro2b, Cox4i1, Cox6a1, Cox8a, Coxfa4, Cplx1, Cplx2, Csdc2, Cspg5, Cyfip2, D430041D05Rik, Prag1, Dab2ip, Dbp, Dclk1, Dctn1, Ddx5, Dennd2b, Dennd5a, Dgkd, Dgkz, Dhcr24, Diras1, Diras2,
Dixdc1, Dlg4, Dnm1, Dnm3, Dock9, Dot1l, Dpp6, Dpysl4, Dvl1, Dennd11, Eef1a2, Elavl3, Elmo2, Eml5, Eno1, Eno2, Epb41l1, Epb41l4b, Epha8, Erdr1x, Etv1, Fabp7, Fads1, Faim2, Fam131a,
Fam131b, Fat2, Fbxw7, Fez1, Fnbp1, Fndc5, Gabbr1, Gabra1, Gabra6, Gabrd, Gabrg2, Gad1, Galnt13, Gap43, Gapdh, Garnl3, Gas7, Gdi1, Gfod1, Ggt7, Gls, Gm10359, Gm12671, Hectd4, GM42742,
Gm5859, Ajm1, Gnal, Golga7b, Gpd1, Gpr162, Gpr22, Gpr37l1, Gpsm1, Gria1, Gria4, Grin1, Grin2c, Grk3, Grm1, Grm4, Gsn, Hk1, Hmgcs1, Hnrnpdl, Homer3, Hopx, Hpcal1, Hr, Icmt,
Idi1, Igfbp5, Igsf21, Igsf9b, Ints6l, Iqsec1, Iqsec2, Itpr1, Jph4, Jun, Jund, Kank2, Kcna1, Kcna2, Kcnc1, Kcnc3, Kcnd2, Kcng4, Kcnip3, Kcnj9, Kcnq2, Kcnt1, Kif1a, Kif26b, Kifc2,
Kirrel3, Kit, Klc1, Kndc1, Krabd3, Lars2, Ldlr, Leng8, Lgi3, Aatk, Lratd1, Lrrc4b, Lsamp, Ltbp2, Luc7l2, Luc7l3, Lzts3, Madd, Magee1, Man2a2, Map1a, Map3k12, Map3k9, Map7d1, Mapk8ip1,
Mapk8ip2, Mdh1, Megf11, Mgat5, Mgll, Mical2, Mical3, Mindy2, Mllt11, Mllt6, Mmp24, Mpp3, Mroh1, mt-Atp6, mt-Co1, mt-Co2, mt-Co3, mt-Cytb, mt-Nd1, mt-Nd2, mt-Nd3, mt-Nd4, Mtcl1, Mtcl2, Mybpc3,
Napa, Narf, Ncdn, Ncs1, Ndrg3, Ndrg4, Ndst3, Necab3, Nell2, Neurl1a, Neurod1, Nfic, Nkain1, Nlgn2, Nos1, Npdc1, Nptx1, Nptxr, Nrep, Nrxn2, Nsf, Nsg1, Ntm, Ntn1, Odf2,
Olfm1, Olfm3, Pacsin1, Pacsin3, Pak1, Palm, Patj, Pcbp4, Pcp2, Pcp4, Pcyt2, Pde10a, Pde1c, Pdk2, Pea15a, Peak1, Penk, Pfkm, Pgam1, Pgm2l1, Phactr3, Phyhip, Gpi1, Pik3r3, Pip5k1c,
Pitpnm1, Pkm, Pkp4, Plch2, Plxna4, Pnma8b, Podxl2, Porcn, Ppfia4, Ppm1l, Ppp1cc, Ppp1r9b, Ppp2r2c, Ppp2r5b, Ppp6r2, Prex1, Prkcd, Prkcg, Prkcz, Prrt1, Prrt2, Prune2, Psd, Psd2, Psd3,
Ptms, Ptprs, Ptprt, Pvalb, Pxn, R3hdm4, Rab15, Rab3a, Rap1gap, Rapgef4, Rapgefl1, Rasa3, Rasl10b, Rcan3, Reep2, Rgl3, Rgs8, Rims1, Rims2, Rims4, Rnf112, Rnf123, Rnf152, Rora, Rps6ka1,
Rsrp1, Rundc3a, Rusc1, Ryr2, Samd14, Sbk1, Scd1, Scn1b, Scn2a, Scn2b, Scn8a, Scrt1, Sema4g, Setd7, Sez6l2, Sfpq, Sh3bp1, Sh3gl2, Sh3glb2, Shank1, Shank2, Shank3, Shf, Sipa1l3, Sla,
Slc12a5, Slc16a11, Slc17a7, Slc1a3, Slc22a17, Slc24a3, Slc25a23, Slc25a4, Slc32a1, Slc4a3, Slc6a1, Slc8a2, Slc9a5, Snap25, Sncb, Snhg11, Snrk, Snrnp70, Snrpn, Specc1, Speg, Sphkap, Spock1, Sptan1, Sptb,
Sptbn2, Sptbn4, Srcin1, Srebf2, Srgap3, Srrm2, St3gal2, St3gal5, St8sia5, Stat2, Stmn2, Stmn3, Strip2, Stx1b, Stxbp1, Sv2a, Svep1, Svop, Syn1, Syn2, Syne1, Syngr1, Syp, Syt1, Syt13,
Syt2, Syt7, Tagln3, Tbata, Tbc1d9b, Tecpr1, Tef, Thtpa, Tiam1, Tle2, Tmcc2, Tmem132a, Tmem145, Tmem151b, Tmem201, Tmem229b, Tmem240, Tmem25, Tmem59l, Tmod1, Tnc, Tpi1, Trim3, Tspan7, Tspan9,
Tspoap1, Ttyh3, Tuba1a, Tuba1b, Tuba4a, Tubb2a, Tubb3, Tubb4a, Tulp4, Tyro3, Unc13a, Unc5c, Unc80, Vamp2, Vsnl1, Wdr13, Whrn, Wscd2, Ywhah, Zfhx2, Zfp385a, Zfp219, Zfp467
